Gene set: ETS2_KD_GSE62168_258_mouse_mouse trophoblast stem cells
Species: Mus musculus (genes given as human orthologs)
Database: Harmonizome dataset GEO Signatures of Differentially Expressed Genes for Gene Perturbations
Study: GSE62168
Link: http://www.ncbi.nlm.nih.gov/geo/query/acc.cgi?acc=GSE62168
Set type: gene perturbation
Association: gene-gene associations by differential expression of gene A following perturbation of gene B
Measurement: gene expression by microarray

Increased expression (275):
A2M, ABHD10, ADAM2, AGPAT3, AGTRAP, AMIGO1, AMY2A, ANAPC2, ANKRD22, ANXA1, ANXA4, AP1M2, AP2M1, APBB1IP, APLP1, ARHGEF16, ARMC10, ASCL2, ATP11A, AVPR1A, B3GALT4, B3GAT1, BARHL2, BATF3, BCOR,
BNIP3, C1QB, CA2, CACNA1B, CACNA2D4, CALR, CAMSAP3, CARD10, CARMIL3, CASK, CCDC63, CCT8L2, CD4, CDC42SE1, CDK18, CDKAL1, CEP152, CHAT, CHD9, CHDH, CHORDC1, CITED1, CLDN6, CLDN7, COL18A1,
COL9A2, CORO2A, CRIP1, CRTAP, CRYAB, CSRNP3, CSRP1, CSTB, CYBA, CYP4F12, DAG1, DAP, DCTN3, DCXR, DENND6A, DEUP1, DMKN, DNMT3L, DOT1L, DRD1, DSC2, DSP, DUSP14, DUSP9, DYNLL2,
EHD1, EPS8L1, EPS8L2, ERICH3, ESRP1, ESRP2, F2RL1, FAM47E, FAS, FBXL19, FBXL6, FBXO21, FBXO4, FBXO6, FEM1B, FJX1, FOLR1, FRS2, FSCN2, FYRD1, FZD8, FZR1, GABARAP, GABRA4, GAL3ST1,
GARIN4, GJB3, GJB5, GNGT1, GPCPD1, GRIN2A, GRN, GSS, H2BC10, HECA, HMBS, HOXA2, HRH2, HSPB1, IDI1, IGFBP4, IL17A, ING2, IPO7, IQSEC1, ITGA6, ITGB5, JUN, KCNA5, KCNK6,
KCNQ4, KLF4, KLF6, KLF9, KLK3, KRT18, KRT19, KRT24, KRT7, KRT8, LARP4B, LARS2, LDHB, LGALS3, LGI2, LIMS1, LLGL2, LMX1A, LRRC19, LRRN4, LXN, MBNL3, MED13L, MEDAG, MFAP2,
MIX23, MLST8, MRPL51, MTCH1, MTTP, MVP, MYO1C, NDRG1, NECTIN2, NIBAN2, NIPSNAP2, NOP56, NOTCH3, NOTUM, NSUN5, NTAQ1, NUAK1, NUP35, OCRL, ORC3, PAQR5, PARM1, PCDH20, PCDHB16, PCSK1N,
PDGFA, PDGFB, PEG10, PGD, PHLDA2, PI4K2A, PLAC1, PLBD1, PLCG2, PLEKHH1, PLTP, PM20D2, PMM1, POGLUT1, POLR1G, POU2F3, PPP2R5B, PRAMEF12, PRSS41, PRSS8, PRXL2B, PSAP, PSME1, PSME2, PTGR1,
PTPN18, PTPRF, PTTG1IP, RAB32, RAB3GAP2, RAC3, RBP1, RELL1, RHBDF2, RHOB, RHOU, RHPN2, RIPOR2, RNF145, RNF180, RNF19B, RPN2, RSPO3, SCUBE3, SEPTIN4, SEPTIN9, SERPINB6, SERPINE1, SERPINE2, SERTM1,
SETD4, SGSM2, SIAH2, SLC25A24, SLC2A2, SLC40A1, SLC6A7, SLC9A2, SPACA3, SPAST, SPINT1, SPINT2, SPTLC3, ST14, STX18, SYK, TACSTD2, TCF20, TCN2, TCP11L2, TDRP, TJP3, TMEM26, TMEM37, TMEM41A,
TMEM54, TNNT1, TOM1L2, TPI1, TUBA1A, TYROBP, UPF2, VAMP8, VARS2, VGLL3, VNN1, VTCN1, VWA5A, WDR6, WFDC2, WIF1, WIPF3, WNT10A, WWC2, ZFP36L1, ZFYVE19, ZNF410, ZNF524, ZNF667, ZNF786

Decreased expression (206):
AARD, ADA, ADAM9, ADRA2A, AGL, AKAP5, ALG2, ANGPTL1, ANKMY2, ARRB1, ARSK, ASNS, ATP1B3, B3GALT6, BIRC7, BLTP1, BMPR2, BSPRY, C1QTNF7, CA8, CAGE1, CALR3, CASP7, CCDC3, CCL25,
CCND1, CCT6B, CD302, CD40, CDHR1, CELF3, CEMIP2, CEP162, CHAC1, CHFR, CHRNA6, CHSY1, CLIC6, CNGA4, CRIM1, CTBP1, CTBP2, CTH, CYP26A1, CYP2B6, DGKI, DLX2, DMXL1, DNAH1, DUSP6,
EDN2, EEF1G, EFNA5, EGR1, ELAVL3, ENDOG, EOMES, ETNPPL, ETS2, FAM111A, FAM50B, FAM78A, FAM81A, FBXO16, FKBP15, FLRT2, FOXC2, FSHB, FXYD4, GADD45A, GALNT12, GARS1, GATA4, GCK, GFAP,
GINS3, GOLGA7, GPR27, GRIP1, GRM8, H1-10, HOPX, HOXD4, HPCAL4, HYCC1, HYKK, IGSF23, IL17RD, JDP2, KCNAB2, KCTD12, KCTD6, KCTD8, KHK, LCN9, LCP1, LPAR1, LRRC24, LRRC8C, LRRC8D,
LRRTM3, LTBP4, MAN2A1, MIA2, MMP1, MMP9, MPZL1, MRPL24, MSS51, MTHFD2, MTSS2, MUC13, MYB, NARS1, NFIA, NIBAN3, NPRL2, NRCAM, NRROS, NUP98, NUPR1, NXT2, ODC1, OGN, P2RY12,
PBX3, PCK2, PCNX1, PDE3B, PDIA2, PDX1, PECAM1, PGM2, PHYHIP, PIK3R5, PLVAP, POLE2, PPP6R2, PRICKLE1, PROCR, PRPS1, PRSS46P, PSAT1, PSMB9, PSME3, PSPH, PTPN12, PTTG1, RAB31, RAMP2,
RASL10B, RGS16, RIN2, RNF6, RPAIN, SARS1, SDHA, SEC13, SEMA7A, SH3BGRL2, SHISA9, SHMT2, SLC15A4, SLC20A1, SLC25A33, SLC25A46, SLC7A5, SMAD7, SOCS2, SOCS5, SORL1, SOS2, SPAG17, SPRY2, SPRY4,
SSB, SSBP1, STIM2, STK40, SYCP3, TARDBP, TARS1, TCAIM, TENT5C, TES, THSD1, TMEM131L, TP53RK, TREML2, TSPYL4, UCN, UIMC1, VBP1, VEGFA, VIM, WNT11, WNT9B, WSB1, ZC3H11A, ZCCHC12,
ZIC2, ZIC3, ZMYM1, ZNF804A, ZNFX1, ZP1
